Organism: Homo sapiens
Source: Harmonizome dataset CMAP Signatures of Differentially Expressed Genes for Small Molecules
Set type: small molecule perturbation
Association: gene-small molecule associations by differential expression of gene following small molecule perturbation
Measurement: gene expression by microarray

Increased expression (100):
ABCC6, ABCG2, ABHD18, ACOT11, AGFG2, ANKH, ARHGEF17, ARR3, ATP6V1C1, BAGE, BATF, BBC3, BLTP1, BTG2, C8orf44, CASP10, CBL, CD53, CFH, CHAT, CLCN7, CNTN1, COL14A1, CORO2B, CTAGE1,
CYP1A1, CYP2D6, DES, DMP1, DRC9, DZIP1, EFR3B, FAM50B, FBXO22, FLVCR2, FMO5, FRK, GCNT3, GK3, GRM1, HDAC6, HOMER3, HOXB3, HSF2BP, IFFO1, ING4, INO80D, JHY, KCNJ3, KIF21B,
KIF25, KIR2DL3, LINC00115, NEO1, NF1, NPR1, NPY2R, NR6A1, NRP2, OR10C1, PAX8, PGPEP1, PHF7, PRKCA, PRMT2IP, PTEN, PTGDR2, PTPN1, QPCTL, RAB36, RANBP3, RBMS3, RHEB, RPGRIP1L, RUFY3,
SCAPER, SERPINB3, SHC3, SLC22A14, SLC24A1, SNCA, ST3GAL4, ST8SIA1, STUM, SUPT20H, TDRKH, TEX13A, TK2, TLE4, TNIK, TUBB1, VHL, WSB1, ZBTB20, ZBTB7A, ZC2HC1C, ZMYM5, ZNF219, ZNF236, ZNF639

Decreased expression (98):
- MYO15A (myosin XVA)
- CD68 (CD68 molecule)
- ODF2 (outer dense fiber of sperm tails 2)
- NOCT (nocturnin)
- H2AC13 (H2A clustered histone 13)
- USP5 (ubiquitin specific peptidase 5)
- PDE12 (phosphodiesterase 12)
- TSPAN2 (tetraspanin 2)
- RGCC (regulator of cell cycle)
- ADCY6 (adenylate cyclase 6)
- HERC3 (HECT and RLD domain containing E3 ubiquitin protein ligase 3)
- GNL3LP1 (G protein nucleolar 3 like pseudogene 1)
- WDR18 (WD repeat domain 18)
- LIN7B (lin-7 cell polarity scaffold B)
- IFT140 (intraflagellar transport 140)
- DSPP (dentin sialophosphoprotein)
- ARHGEF26 (Rho guanine nucleotide exchange factor 26)
- NBEAL2 (neurobeachin like 2)
- CLDN1 (claudin 1)
- ICOS (inducible T cell costimulator)
- RAB3A (RAB3A, member RAS oncogene family)
- C8A (complement C8 alpha chain)
- TBC1D8B (TBC1 domain family member 8B)
- ZNF391 (zinc finger protein 391)
- SLC9A2 (solute carrier family 9 member A2)
- PLD3 (phospholipase D family member 3)
- ARHGEF16 (Rho guanine nucleotide exchange factor 16)
- IGFBP2 (insulin like growth factor binding protein 2)
- AAAS (aladin WD repeat nucleoporin)
- PRICKLE3 (prickle planar cell polarity protein 3)
- ANKRD2 (ankyrin repeat domain 2)
- KCNN4 (potassium calcium-activated channel subfamily N member 4)
- ALG12 (ALG12 alpha-1,6-mannosyltransferase)
- TCTN2 (tectonic family member 2)
- ZNF442 (zinc finger protein 442)
- CBLIF (cobalamin binding intrinsic factor)
- NRGN (neurogranin)
- PLPPR4 (phospholipid phosphatase related 4)
- FRMPD1 (FERM and PDZ domain containing 1)
- ORAI3 (ORAI calcium release-activated calcium modulator 3)
- ZFHX3 (zinc finger homeobox 3)
- CLTCL1 (clathrin heavy chain like 1)
- KIAA0319L (KIAA0319 like)
- LYL1 (LYL1 basic helix-loop-helix family member)
- OR7E156P (olfactory receptor family 7 subfamily E member 156 pseudogene)
- ZNF711 (ZFX family zinc finger ZNF711)
- ZNF358 (zinc finger protein 358)
- FAM110B (family with sequence similarity 110 member B)
- CAMKMT (calmodulin-lysine N-methyltransferase)
- SLC9A3 (solute carrier family 9 member A3)
- LOC729164
- SENP7 (SUMO specific peptidase 7)
- LOC100127972
- ITGB7 (integrin subunit beta 7)
- SULT1B1 (sulfotransferase family 1B member 1)
- NXPH4 (neurexophilin 4)
- NSUN6 (NOP2/Sun RNA methyltransferase 6)
- CBX8 (chromobox 8)
- SOX21 (SRY-box transcription factor 21)
- XAB2 (XPA binding protein 2)
- ENTPD5 (ectonucleoside triphosphate diphosphohydrolase 5)
- ISYNA1 (inositol-3-phosphate synthase 1)
- TFAP4 (transcription factor AP-4)
- TMPRSS4 (transmembrane serine protease 4)
- ARRB2 (arrestin beta 2)
- WNT1 (Wnt family member 1)
- CFAP44 (cilia and flagella associated protein 44)
- ZNF862 (zinc finger protein 862)
- ADAM23 (ADAM metallopeptidase domain 23)
- CCDC198 (coiled-coil domain containing 198)
- RIBC2 (RIB43A domain with coiled-coils 2)
- MFGE8 (milk fat globule EGF and factor V/VIII domain containing)
- GTF2A1 (general transcription factor IIA subunit 1)
- KRT20 (keratin 20)
- MOGS (mannosyl-oligosaccharide glucosidase)
- RAPGEFL1 (Rap guanine nucleotide exchange factor like 1)
- EDC4 (enhancer of mRNA decapping 4)
- EBF2 (EBF transcription factor 2)
- MTSS2 (MTSS I-BAR domain containing 2)
- ALS2CL (ALS2 C-terminal like)
- WNT10B (Wnt family member 10B)
- MBL1P (mannose binding lectin 1, pseudogene)
- CXCL3 (C-X-C motif chemokine ligand 3)
- PHKG2 (phosphorylase kinase catalytic subunit gamma 2)
- PRB3 (proline rich protein BstNI subfamily 3)
- EN2 (engrailed homeobox 2)
- OR2F1 (olfactory receptor family 2 subfamily F member 1)
- NECTIN2 (nectin cell adhesion molecule 2)
- SPTBN2 (spectrin beta, non-erythrocytic 2)
- CAPN15 (calpain 15)
- C22orf46P (chromosome 22 open reading frame 46, pseudogene)
- FBXW12 (F-box and WD repeat domain containing 12)
- CNN1 (calponin 1)
- GABBR1 (gamma-aminobutyric acid type B receptor subunit 1)
- ZYX (zyxin)
- ZNF415 (zinc finger protein 415)
- H3C7 (H3 clustered histone 7)
- TRAPPC6A (trafficking protein particle complex subunit 6A)

Gene set: naftopidil-4193
